# POLDIP2

Organism: Homo sapiens
Source: Harmonizome dataset CM4AI KOLF21J CRISPRi Gene Perturbation Atlas
Set type: gene perturbation
Association: gene-gene perturbation associations by differential expression of gene A following perturbation of gene B
Measurement: gene expression by RNA-seq

polymerase (DNA-directed), delta interacting protein 2. This gene encodes a protein that interacts with the DNA polymerase delta p50 subunit, as well as with proliferating cell nuclear antigen. The encoded protein maybe play a role in the ability of the replication fork to bypass DNA lesions. Alternative splicing results in multiple transcript variants. [provided by RefSeq, Feb 2014] (NCBI Entrez Gene Database, 26073)

Increased expression (217):
MTNR1B, FAM180A, IGFL3, BTN1A1, PPBP, DCAF4L2, SLC35G6, TM4SF1, CCNB3, GJB3, SLC6A3, CSRP3, KLHL33, DTHD1, CAPN14, TAS2R39, SLC22A10, HLX, LY86, INHBB, ALB, XCL2, SCNN1G, PMCH, EMCN,
PODN, KRTAP13-4, MMRN1, PRG2, IRX6, IRX4, NLRP9, ITIH3, RNF114, DIRAS3, TPM3, CRX, KIF2B, LRRC61, SETSIP, SLC39A12, CPLX4, DPYSL3, CDCP2, LOC124901449, SELP, HAO2, PROP1, SPI1, SPRR2B,
SLC25A1, PAPOLB, CYLC2, FOXC2, EIF2S3B, SQOR, SPMIP1, DNAAF19, SMIM42, TMEM270, CATSPERZ, DIPK1C, RTL5, TBXT, PLAAT4, XKR3, TSPAN1, SBSN, CACNG2, EXOC3L1, EXOC3L4, KLRF2, OVOL3, PDZK1IP1, SIM2,
MAG, OPN5, IL7R, UGT2B7, ABCA8, ANAPC10, UGT2A1, HNF1A, LTF, FOXD4L5, ASIC3, GDF9, VSX2, GPR12, FIGLA, POU2AF1, C2CD4B, FOXE3, NUPR1, TBC1D21, VWA7, TEX19, FAM25A, A3GALT2, RGR,
P2RX1, PLA1A, CHRFAM7A, PAGE4, CTAGE15, KLHL6, LRTM2, LCT, CDHR5, KLHL41, KAZALD1, HMGCS2, HS3ST6, ESAM, TRADD, PKDREJ, POF1B, LRRK2, AQP10, CAPSL, TYR, TSPAN19, SLC7A6, LRRC38, RAX,
GOLGA8J, SERPINB3, GAS2L2, SDSL, MSANTD1, TAS2R42, CCNA1, LRIF1, GRAPL, ANKRD2, CYP2C19, FCRLB, OCM, SPATA9, OR14J1, IBSP, CD80, MOS, SCNN1B, FOXN4, DCAF12L2, ZNF738, PIEZO2, SLC52A3, ANP32A,
TRPV5, RPL28, JPH4, RECQL5, DZIP3, PMEL, NUDT11, TRIM11, TTC17, FAM117A, FAM107B, LIX1, CD86, ADCYAP1R1, CRYGA, SALL2, ACKR2, PIF1, SULT1C2, HTR2B, TMEM70, CFAP44, SLC9A7, KCNK5, HYLS1,
ZNF675, CPM, CFAP161, PCDHB10, NGRN, NEDD9, TMEM38A, KLHL20, ELMOD3, E4F1, CCDC73, ARL1, SNX4, SPARCL1, LOX, WDR11, INKA1, MYB, UGDH, SMIM1, COPG1, UBA2, A1BG, DUSP12, C11orf58,
TTC39C, PTGR2, IL27RA, BTD, UBA3, TP53I13, WWC3, C1QTNF4, TOP2A, SZT2, TRIM25, PRDM16, YIF1A, CKAP2L, CDC25A, HNRNPUL1, UBA1

Decreased expression (111):
KCNJ9, ISM2, PDE6G, LMO7, PTGER2, TRPM2, PSD4, NRXN2, FTSJ1, FBRS, PROSER2, C1orf202, RIBC2, KCNQ2, OVOL1, CMTM2, SUMO4, SNX21, MAP3K2, GLYATL2, EXOC4, MUSTN1, ECRG4, SURF1, GAD1,
LEP, SPMIP3, C8orf74, MBTPS2, GJA4, FGF21, LRRTM2, CD160, SH2D6, HNF1B, SLC22A13, XCL1, ADH1A, F7, TMPRSS7, GK, ZC3H11C, CSPG4, AMIGO1, CLCNKB, NT5DC4, YWHAQ, GCOM1, ANXA1, P2RX2,
ANGPTL3, NKX6-2, PCDHAC2, GJC2, CD226, UTS2R, ATAD5, TBX6, FRRS1L, ABHD8, LRRC36, PNMA6A, MRPL52, NPIPA7, MAMDC4, FURIN, NRP2, TTC4, REEP1, PSD2, UFSP1, GIGYF1, CGAS, CDC5L, SEMG1,
IL11RA, VSTM1, CHCT1, NSUN4, PTPRK, PPM1L, CUX2, SEC24A, MTMR9, CDC25C, INPP5J, CHPT1, PAN3, AZI2, GNL3, KANSL3, MYOM1, USF2, LINC02610, CACNA2D1, RIOX2, PRCP, IL3RA, TAFA2, EME2,
EIF4G3, ATP1B3, MAX, CRACDL, ERAP1, KCND2, DCP1B, NSMCE4A, SPC24, C1D, GGN
